Organism: Homo sapiens
Source: Enrichr library LINCS L1000 Chem Pert
Set type: genes differentially expressed after treatment with a drug or compound
Resource: https://clue.io/

Up-regulated or higher (47):
- DLGAP1 (DLG associated protein 1)
- NAXD (NAD(P)HX dehydratase)
- CLN8 (CLN8 transmembrane ER and ERGIC protein)
- INTS3 (integrator complex subunit 3)
- ADH5 (alcohol dehydrogenase 5 (class III), chi polypeptide)
- APOE (apolipoprotein E)
- ABI2 (abl interactor 2)
- CRY2 (cryptochrome circadian regulator 2)
- CA12 (carbonic anhydrase 12)
- CAPN9 (calpain 9)
- KLHL9 (kelch like family member 9)
- CBFA2T2 (CBFA2/RUNX1 partner transcriptional co-repressor 2)
- SMC1A (structural maintenance of chromosomes 1A)
- ABL1 (ABL proto-oncogene 1, non-receptor tyrosine kinase)
- PHKB (phosphorylase kinase regulatory subunit beta)
- GCLC (glutamate-cysteine ligase catalytic subunit)
- FERMT2 (FERM domain containing kindlin 2)
- RELB (RELB proto-oncogene, NF-kB subunit)
- CBLL1 (Cbl proto-oncogene like 1)
- RAP1GAP (RAP1 GTPase activating protein)
- APEH (acylaminoacyl-peptide hydrolase)
- DSG2 (desmoglein 2)
- SGF29 (SAGA complex associated factor 29)
- ATXN2L (ataxin 2 like)
- ASRGL1 (asparaginase and isoaspartyl peptidase 1)
- SNCA (synuclein alpha)
- CIZ1 (CDKN1A interacting zinc finger protein 1)
- GGA2 (golgi associated, gamma adaptin ear containing, ARF binding protein 2)
- CFAP45 (cilia and flagella associated protein 45)
- CLCN7 (Cl-/H+ antiporter 7)
- GPD2 (glycerol-3-phosphate dehydrogenase 2)
- ALDH4A1 (aldehyde dehydrogenase 4 family member A1)
- IGHM (immunoglobulin heavy constant mu)
- CCDC144A (coiled-coil domain containing 144A)
- CHRDL1 (chordin like 1)
- ATXN7L1 (ataxin 7 like 1)
- BATF (basic leucine zipper ATF-like transcription factor)
- DICER1 (dicer 1, ribonuclease III)
- GPR12 (G protein-coupled receptor 12)
- ABI3BP (ABI family member 3 binding protein)
- ARHGAP28 (Rho GTPase activating protein 28)
- FOXI1 (forkhead box I1)
- BTF3P11 (basic transcription factor 3 pseudogene 11)
- PLS1 (plastin 1)
- DLGAP4 (DLG associated protein 4)
- CCL25 (C-C motif chemokine ligand 25)
- CACYBP (calcyclin binding protein)

Down-regulated or lower (9):
ZNF821, STK25, TMEM242, ATP2B2, ADCY2, FOXG1, HMGCS1, ZNF83, GFI1B

Gene set: CPC001 PC3 24H-gr 127935 hydrochloride-10.0
